Organism: Homo sapiens
Source: DSigDB
Evidence: expression signature from Connectivity Map microarrays

Up in HL60 cells (2):
LINC00273, RPL37A

Up in MCF7 cells (1):
- IFITM1 (interferon induced transmembrane protein 1)

Down in PC3 cells (9):
- RAD23B (RAD23 nucleotide excision repair protein B)
- EEF1D (eukaryotic translation elongation factor 1 delta)
- GUSBP3 (GUSB pseudogene 3)
- PPP3R1 (protein phosphatase 3 regulatory subunit B, alpha)
- LOC100653061
- ENO1 (enolase 1)
- PIP5K1A (phosphatidylinositol-4-phosphate 5-kinase type 1 alpha)
- GUSBP9 (GUSB pseudogene 9)
- HIRA (histone cell cycle regulator)

Up in PC3 cells (2):
APP, SKP2

Compound: decamethonium bromide
